Gene set: POLR2D
Species: Homo sapiens
Database: Enrichr library LINCS L1000 CRISPR KO Consensus Sigs
Set type: genes differentially expressed after knockdown, knockout, mutation or overexpression of the named gene
Resource: https://maayanlab.cloud/sigcom-lincs/#/Download

Up-regulated or higher (244):
RCAN1, CDA, SLC39A14, LEPROTL1, MECOM, HMGA2, OLFML2A, S100A2, ADGRE2, ENOPH1, LRP10, TEX10, PELI1, TPM4, SPRY4, TFRC, MAPRE1, PGAM1, GMFG, FN1, MFSD12, WAPL, ELOC, COL15A1, NCF2,
RAB1A, SLCO4A1, CCL4, PHLDA1, CD55, HSPA4L, CDCP1, IL1B, THBD, TNS3, MICB, TBC1D1, ORM1, MAP7, CXCL1, NR4A3, PMP22, IVNS1ABP, MMP1, SPATS2L, ACSL1, ADGRE5, COBL, ATF3, FNDC3B,
FCGR3B, APOLD1, HBEGF, PDZD2, SCGB2A2, KRT18, PI3, VDR, TUBB2A, MAPKAPK2, CD59, HSPA1A, APBB2, ADM, ITGA6, TXN, ALAS1, MT1H, S100A9, PEG10, SERPINE1, HPCAL1, BCL3, PRPF4, MYO1B,
ADGRF5, KRT14, YME1L1, G0S2, FAR2, SRGN, ATP6V1D, STK10, CD44, CXCL2, TNFAIP3, BRD2, SPP1, CEACAM1, REEP5, LOXL2, BCL2A1, SERPINB5, SPTAN1, CDKN1A, HSPA5, LIMCH1, COL9A3, PERP, COL4A1,
SELENOT, SLC43A3, NPC1, RGCC, RIPK1, SDC2, DOCK9, VEGFA, LRRFIP1, TPPP3, FCER1G, PODXL, LIF, ITM2A, PALLD, GABPB1, SLC38A1, C5AR1, TIMP2, DSTN, PPP6C, AZGP1, OLR1, MCL1, ARCN1,
SLC2A3, CLTB, A2M, RAB5IF, CNPY3, HP, LAMB3, ALOX5AP, PLAU, PHLDA2, STC1, DENND1B, IL1RN, CD93, EVI2A, MT1X, CXCL3, GNA15, DUSP6, RRBP1, TATDN2, CXCL8, TAP1, STOM, PLVAP,
TM4SF1, GPRC5A, TGFBI, INHBA, MAGEA6, AQP9, MT2A, RUNX3, S100A11, ST3GAL1, CREM, PTPRC, PLEK2, PRDX1, SUSD6, EMP1, SERPINA1, ECM1, COG7, ANPEP, ERBB3, DYSF, PMAIP1, CXCL5, ELL2,
CCL20, DNAJA1, ARHGAP25, VNN1, PSMD12, TIMP3, DUSP5, MLLT11, KRT81, CCN2, GLIPR1, MAGEA3, RNF128, ZNF586, CTSL, ANXA5, RHCG, FCGR2A, ODC1, CHST11, LCP1, CEMIP2, PLAUR, PCSK6, DSP,
S100A8, OSBPL10, TMEM158, MMP12, BIRC3, EPHA2, RCBTB2, STAM, CALML3, ID3, FLT1, PLIN3, IL1A, RPS6KA3, GNA13, UTP3, NEU1, PHACTR2, CLEC2B, INAVA, ACOT7, USP10, SLC39A8, MT1G, CD34,
SLC31A2, RGS16, ADAM10, ATF6, ASAP2, CA12, CPM, DSG2, WDR26, MMP9, IL11, PSMD5, GNA11, SRF, ACTN4, WWC3, RBPJ, LRP4, CD14

Down-regulated or lower (241):
ABCA8, ABCC3, ABCC4, ACSM3, ADH1B, AGA, AGR2, AKAP7, AKR1B10, ALCAM, ALG13, ANXA4, APEH, APPBP2, ARF5, ATP5MC2, AUTS2, B9D1, BEX1, BNIP3L, C1R, C1RL, C1S, C7, CAPN1,
CARMIL1, CASP2, CBR4, CBS, CBX3, CCNG1, CDC42EP4, CDK5RAP3, CDT1, CEP57, CFD, CHEK2, COLEC12, CP, CRTAP, CRYM, CST3, CTSO, CXCL12, CXCL14, CYBA, CYCS, DCLK1, DDIT4, DEPTOR,
DKK1, DLK1, DMAC2L, DNM1, DOK5, DPYD, DPYSL2, EDN1, EEF1A2, EFEMP1, EIF1AY, EIF3F, EIF5A, ENGASE, FAHD2A, FHIT, FKBP1B, FLNB, FLOT2, GCA, GJA1, GOLPH3L, GPNMB, GPX4, GSAP,
GSTA4, GSTK1, GSTT1, GSTZ1, GULP1, HADH, HAUS4, HLA-DMB, HMMR, HNMT, HSD17B11, HSPB7, IFI35, IGBP1, IGFBP3, IL1R1, IMPDH2, INTS3, IRS1, IRS2, ISL1, ITGB4, KRT19, KYAT3, LAMP5,
LANCL1, LEPR, LPAR1, LSM2, LTBP1, LTBP3, LTF, LUM, LY6E, LY86, MAGED1, MAN2B1, MAP2K2, MCUB, MDK, MEIS2, MFAP4, MFF, MGP, MMP2, MOXD1, MPI, MPST, MRPS16, MRPS33,
MRTFB, MS4A1, MS4A6A, MSLN, MYBPC1, MYH10, MYLK, MZT2A, NAP1L3, NIPSNAP1, NIPSNAP2, NME3, NME4, NOP53, NPY, NPY1R, NTS, NUDT11, OLFML3, PAN2, PCGF2, PCK2, PCMTD2, PCP4, PDGFRA,
PENK, PEX11A, PFKL, PGLS, PHYH, PIK3R1, PIR, PKIG, PLAAT4, PLGRKT, PLN, PLTP, PNMA2, PRAF2, PRKAR2B, PRUNE2, PSIP1, PTGIS, PXMP2, PYCARD, PYCR1, RAB40B, RAP1GAP, RARRES1, RBM3,
RCN1, RELN, RGS4, RHOBTB1, RNASET2, RPL10, RPL13A, RPL29, RPL36, RPS5, SCD5, SCYL3, SERPINF1, SFTPA2, SH3YL1, SIAH2, SLC15A2, SLC16A4, SLC2A10, SLC38A10, SLC3A1, SLC4A4, SLIT2, SNAP25, SNCA,
SNX6, SPAG16, SPAG4, SPATA20, SPOCK1, SRC, SRPX, SRPX2, STAT1, STEAP1, STIMATE, STMN2, STX16, SYT1, TCEA2, TCL1B, TCTN1, THYN1, TIMM9, TMEM106B, TMEM47, TMOD1, TPD52L1, TRIM22, TSPAN8,
TSPYL5, TST, TXNDC9, UGCG, UGT2B15, VAV3, VCAM1, VTCN1, WASF1, WASHC3, WASHC4, WDR13, ZDHHC4, ZNF217, ZNF32, ZNHIT3
